# CPC006 NCIH2073 6H-BRD-K56343971-10.0

Organism: Homo sapiens
Source: Enrichr library LINCS L1000 Chem Pert
Set type: genes differentially expressed after treatment with a drug or compound
Resource: https://clue.io/

Up-regulated or higher (87):
ABCC6, ACO2, ACTL7A, ADCY2, ADGRB1, ADH5, ADSL, ALMS1, ANK2, AP1S1, APEH, ARMCX6, ASAP3, ASB4, ASRGL1, ATP5PF, ATP5PO, ATP6V0E1, ATP6V1C1, ATP6V1E1, BAHD1, BCKDK, BCL10, BCL7A, BCR,
BMP8A, C2CD5, C6orf62, CASP1, CCNC, CD40, CDHR1, CDV3, CHAD, CHUK, COPS8, CORIN, CRISP1, CUL9, CXCR5, CYP2W1, DCAF10, DECR1, DIP2A, DKK3, DNTTIP2, DPYD, DUSP3, EI24, ERLIN1,
FOXG1, FOXJ3, FPGS, GEMIN4, H2AC11, HDC, HEMK1, HOXB9, ICOS, ITGA8, ITGB3, KLK3, MAIP1, MVB12B, MVP, NOP14-AS1, NR2F6, OR1D2, OR2W1, OXA1L, OXSM, PMPCA, PNLIPRP2, RBM15B, RRP8,
SEC22B, SGF29, SNCA, ST3GAL6, STX1A, TRIM13, XPNPEP2, ZNF821, ZNF83, ZNF862, ZNF91, ZPBP

Down-regulated or lower (66):
- ADCK2 (aarF domain containing kinase 2)
- ADCY9 (adenylate cyclase 9)
- ADGRE5 (adhesion G protein-coupled receptor E5)
- AKAP13 (A-kinase anchoring protein 13)
- ALG6 (ALG6 alpha-1,3-glucosyltransferase)
- ANAPC5 (anaphase promoting complex subunit 5)
- ANXA11 (annexin A11)
- ARHGAP33 (Rho GTPase activating protein 33)
- ARHGAP35 (Rho GTPase activating protein 35)
- ATG9A (autophagy related 9A)
- AVEN (apoptosis and caspase activation inhibitor)
- CACNA1G (calcium voltage-gated channel subunit alpha1 G)
- CAPN1 (calpain 1)
- CCL5 (C-C motif chemokine ligand 5)
- CD44 (CD44 molecule (IN blood group))
- CNOT6 (CCR4-NOT transcription complex subunit 6)
- CORO1A (coronin 1A)
- CRCT1 (cysteine rich C-terminal 1)
- CREB3L1 (cAMP responsive element binding protein 3 like 1)
- DBP (D-box binding PAR bZIP transcription factor)
- DBR1 (debranching RNA lariats 1)
- DKFZP434A062 (uncharacterized LOC26102)
- DLEC1 (DLEC1 cilia and flagella associated protein)
- DRAM1 (DNA damage regulated autophagy modulator 1)
- DSN1 (DSN1 component of MIS12 kinetochore complex)
- EAF2 (ELL associated factor 2)
- ECPAS (Ecm29 proteasome adaptor and scaffold)
- EIF4E2 (eukaryotic translation initiation factor 4E family member 2)
- EML3 (EMAP like 3)
- EN1 (engrailed homeobox 1)
- GCLC (glutamate-cysteine ligase catalytic subunit)
- GMNN (geminin DNA replication inhibitor)
- HBS1L (HBS1 like translational GTPase)
- HEPH (hephaestin)
- HLTF (helicase like transcription factor)
- HMBS (hydroxymethylbilane synthase)
- IFI44L (interferon induced protein 44 like)
- IL16 (interleukin 16)
- IL21R (interleukin 21 receptor)
- IMPDH1 (inosine monophosphate dehydrogenase 1)
- KBTBD2 (kelch repeat and BTB domain containing 2)
- KIAA0319L (KIAA0319 like)
- KIF18B (kinesin family member 18B)
- KLK8 (kallikrein related peptidase 8)
- KRT31 (keratin 31)
- LMX1B (LIM homeobox transcription factor 1 beta)
- MARS1 (methionyl-tRNA synthetase 1)
- MELK (maternal embryonic leucine zipper kinase)
- MLEC (malectin)
- NAXD (NAD(P)HX dehydratase)
- NPRL3 (NPR3 like, GATOR1 complex subunit)
- NR0B1 (nuclear receptor subfamily 0 group B member 1)
- NR0B2 (nuclear receptor subfamily 0 group B member 2)
- NR2E3 (nuclear receptor subfamily 2 group E member 3)
- NRXN2 (neurexin 2)
- PCLAF (PCNA clamp associated factor)
- PPWD1 (peptidylprolyl isomerase domain and WD repeat containing 1)
- PREP (prolyl endopeptidase)
- PVALB (parvalbumin)
- PVR (PVR cell adhesion molecule)
- RPL18 (ribosomal protein L18)
- SYNRG (synergin gamma)
- TBC1D1 (TBC1 domain family member 1)
- TDRD3 (tudor domain containing 3)
- ZNF329 (zinc finger protein 329)
- ZNF586 (zinc finger protein 586)
